BRD-A21584801_brivanib_MCF7_3_h_0.04_um
Homo sapiens, Harmonizome dataset LINCS L1000 CMAP Signatures of Differentially Expressed Genes for Small Molecules

Set type: small molecule perturbation
Association: gene-small molecule associations by differential expression of gene following small molecule perturbation
Measurement: gene expression by L1000 assay

Increased expression (51):
1060P11.3, AKR1C1, AKR1C2, ANXA1, APOLD1, AREG, BBOX1, C6orf62, CDC50B, CHN1, CXCL9, DUSP22, EGFR, EGR1, ENC1, EPAS1, FAS, FKBP14, GNAQ, HLA-DQA1, IER5, IPO13, ITM2A, LYPD1, MLLT11,
MMP1, MMP10, MN1, NAB1, NGRN, NIBAN1, NPTX2, NR4A2, PDGFC, PECR, PTGS2, RPS4Y1, SERPINA1, SERPINB2, SLC7A11, SMYD3, SPATS2L, SPRED2, SPRY2, TARBP1, TBC1D8, TGFBI, TOX, TPBG, TSPAN5,
UGCG

Decreased expression (56):
- MMP12 (matrix metallopeptidase 12)
- TSPAN8 (tetraspanin 8)
- CDK6 (cyclin dependent kinase 6)
- MMP7 (matrix metallopeptidase 7)
- SLC25A13 (solute carrier family 25 member 13)
- P4HA2 (prolyl 4-hydroxylase subunit alpha 2)
- SPAG4 (sperm associated antigen 4)
- CDKN2A (cyclin dependent kinase inhibitor 2A)
- POU2AF1 (POU class 2 homeobox associating factor 1)
- GALNT7 (polypeptide N-acetylgalactosaminyltransferase 7)
- CHRDL1 (chordin like 1)
- SEPTIN6 (septin 6)
- PDCD4 (programmed cell death 4)
- NPY1R (neuropeptide Y receptor Y1)
- TNC (tenascin C)
- ANK3 (ankyrin 3)
- UBE2A (ubiquitin conjugating enzyme E2 A)
- PLTP (phospholipid transfer protein)
- HERC5 (HECT and RLD domain containing E3 ubiquitin protein ligase 5)
- LGR5 (leucine rich repeat containing G protein-coupled receptor 5)
- SPP1 (secreted phosphoprotein 1)
- VIM (vimentin)
- SFRP1 (secreted frizzled related protein 1)
- SFRP4 (secreted frizzled related protein 4)
- CES1 (carboxylesterase 1)
- NEDD9 (neural precursor cell expressed, developmentally down-regulated 9)
- IRS2 (insulin receptor substrate 2)
- NLRP2 (NLR family pyrin domain containing 2)
- L1CAM (L1 cell adhesion molecule)
- MYLK (myosin light chain kinase)
- UGT2B15 (UDP glucuronosyltransferase family 2 member B15)
- PON3 (paraoxonase 3)
- CALD1 (caldesmon 1)
- GSTM3 (glutathione S-transferase mu 3)
- ACAT2 (acetyl-CoA acetyltransferase 2)
- LEF1 (lymphoid enhancer binding factor 1)
- CD38 (CD38 molecule)
- PEG3 (paternally expressed 3)
- LEFTY2 (left-right determination factor 2)
- PDGFRA (platelet derived growth factor receptor alpha)
- CXCL8 (C-X-C motif chemokine ligand 8)
- IGFBP4 (insulin like growth factor binding protein 4)
- RAB40B (RAB40B, member RAS oncogene family)
- PCDH9 (protocadherin 9)
- RFX5 (regulatory factor X5)
- KRT81 (keratin 81)
- PLA2G2A (phospholipase A2 group IIA)
- CDKN1C (cyclin dependent kinase inhibitor 1C)
- CYP1B1 (cytochrome P450 family 1 subfamily B member 1)
- CARMIL1 (capping protein regulator and myosin 1 linker 1)
- HSP90B1 (heat shock protein 90 beta family member 1)
- LAMB1 (laminin subunit beta 1)
- COL9A3 (collagen type IX alpha 3 chain)
- TGFBR3 (transforming growth factor beta receptor 3)
- VLDLR (very low density lipoprotein receptor)
- RAI14 (retinoic acid induced 14)
